Organism: Mus musculus
Source: BioGRID ORCS
Library: mTKO (mouseTKO) (CRISPRn, knockout, Cas9)
Format: Pool, positive and negative selection
Genes scored: 19065
Analysis: DrugZ
Hit criterion: Score.2 (FDR) < 0.05
Study: Lawson KA (2020), PMID 32968282

Hits (119):
- Adar (adenosine deaminase, RNA-specific): Z-score -9.22
- Socs1 (suppressor of cytokine signaling 1): Z-score -7.8
- Ptpn2 (protein tyrosine phosphatase, non-receptor type 2): Z-score -7.53
- Fitm2 (fat storage-inducing transmembrane protein 2): Z-score -7.08
- Ilk (integrin linked kinase): Z-score -6.9
- Irf1 (interferon regulatory factor 1): Z-score -6.84
- Ube2n (ubiquitin-conjugating enzyme E2N): Z-score -5.54
- Cflar (CASP8 and FADD-like apoptosis regulator): Z-score -5.54
- Vdac2 (voltage-dependent anion channel 2): Z-score -5.41
- Actr2 (actin related protein 2): Z-score -5.35
- Itgb5 (integrin beta 5): Z-score -5.27
- Tmprss11g (transmembrane protease, serine 11g): Z-score -5.01
- Mex3a (mex3 RNA binding family member A): Z-score -4.94
- Tomm70a (translocase of outer mitochondrial membrane 70A): Z-score -4.92
- Pax3 (paired box 3): Z-score -4.92
- Arpc4 (actin related protein 2/3 complex, subunit 4): Z-score -4.8
- Rbck1 (RanBP-type and C3HC4-type zinc finger containing 1): Z-score -4.72
- Ist1 (IST1 factor associated with ESCRT-III): Z-score -4.68
- Htra4 (HtrA serine peptidase 4): Z-score -4.61
- Vps4b (vacuolar protein sorting 4B): Z-score -4.46
- Unc45a (unc-45 myosin chaperone A): Z-score -4.46
- Psmg1 (proteasome (prosome, macropain) assembly chaperone 1): Z-score -4.39
- Med7 (mediator complex subunit 7): Z-score -4.35
- Ebna1bp2 (EBNA1 binding protein 2): Z-score -4.35
- Bap1 (Brca1 associated protein 1): Z-score -4.31
- Man2b2 (mannosidase 2, alpha B2): Z-score -4.3
- Ythdf2 (YTH N6-methyladenosine RNA binding protein 2): Z-score -4.25
- Slco2b1 (solute carrier organic anion transporter family, member 2b1): Z-score -4.2
- Tm2d1 (TM2 domain containing 1): Z-score -4.16
- Pigs (phosphatidylinositol glycan anchor biosynthesis, class S): Z-score -4.16
- Synpo (synaptopodin): Z-score -4.12
- Npr3 (natriuretic peptide receptor 3): Z-score -4.08
- Clec2m (C-type lectin domain family 2, member m): Z-score -4.07
- Peds1 (plasmanylethanolamine desaturase 1): Z-score -4.04
- Zswim8 (zinc finger SWIM-type containing 8): Z-score -4.04
- Serpinb9 (serine (or cysteine) peptidase inhibitor, clade B, member 9): Z-score -4.02
- Ice2 (interactor of little elongation complex ELL subunit 2): Z-score -4.02
- Spop (speckle-type BTB/POZ protein): Z-score -3.98
- Itgav (integrin alpha V): Z-score -3.95
- Abt1 (activator of basal transcription 1): Z-score -3.94
- Irak3 (interleukin-1 receptor-associated kinase 3): Z-score -3.93
- Tchhl1 (trichohyalin-like 1): Z-score -3.93
- Arl16 (ADP-ribosylation factor-like 16): Z-score -3.91
- Map3k7 (mitogen-activated protein kinase kinase kinase 7): Z-score -3.89
- Kif20a (kinesin family member 20A): Z-score -3.86
- Tfrc (transferrin receptor): Z-score -3.85
- Ep300 (E1A binding protein p300): Z-score -3.84
- Adck1 (aarF domain containing kinase 1): Z-score -3.83
- Tapt1 (transmembrane anterior posterior transformation 1): Z-score -3.79
- Tet3 (tet methylcytosine dioxygenase 3): Z-score -3.79
- Atg10 (autophagy related 10): Z-score -3.78
- Lamc3 (laminin gamma 3): Z-score -3.78
- Glyatl3 (glycine-N-acyltransferase-like 3): Z-score -3.78
- Bmp3 (bone morphogenetic protein 3): Z-score -3.77
- Cnot12 (CCR4-NOT transcription complex subunit 12): Z-score -3.75
- Ier3ip1 (immediate early response 3 interacting protein 1): Z-score -3.75
- Iws1 (IWS1, SUPT6 interacting protein): Z-score -3.72
- Otud5 (OTU domain containing 5): Z-score -3.71
- Ppp1r8 (protein phosphatase 1, regulatory subunit 8): Z-score -3.71
- Pitx1 (paired-like homeodomain transcription factor 1): Z-score -3.7
- Ppara (peroxisome proliferator activated receptor alpha): Z-score -3.69
- Slc4a10 (solute carrier family 4, sodium bicarbonate cotransporter-like, member 10): Z-score -3.69
- Pcif1 (phosphorylated CTD interacting factor 1): Z-score -3.69
- Bcar1 (breast cancer anti-estrogen resistance 1): Z-score -3.69
- Crebbp (CREB binding protein): Z-score -3.68
- Il17rd (interleukin 17 receptor D): Z-score -3.67
- Tmem260 (transmembrane protein 260): Z-score -3.67
- Ago2 (argonaute RISC catalytic subunit 2): Z-score -3.64
- Myl6b (myosin, light polypeptide 6B): Z-score -3.64
- Nsd1 (nuclear receptor-binding SET-domain protein 1): Z-score -3.64
- Dsc3 (desmocollin 3): Z-score -3.6
- Gpaa1 (GPI anchor attachment protein 1): Z-score -3.58
- Zc3h3 (zinc finger CCCH type containing 3): Z-score -3.58
- Ube4b (ubiquitination factor E4B): Z-score -3.56
- Irgm2 (immunity-related GTPase family M member 2): Z-score -3.56
- Vmn1r232 (vomeronasal 1 receptor 232): Z-score -3.56
- Fadd (Fas associated via death domain): Z-score -3.54
- Polr2a (polymerase (RNA) II (DNA directed) polypeptide A): Z-score -3.54
- Ptar1 (protein prenyltransferase alpha subunit repeat containing 1): Z-score -3.53
- 4933427D14Rik (RIKEN cDNA 4933427D14 gene): Z-score -3.53
- Xab2 (XPA binding protein 2): Z-score -3.53
- Cabp1 (calcium binding protein 1): Z-score -3.53
- Enox1 (ecto-NOX disulfide-thiol exchanger 1): Z-score 3.74
- Psd3 (pleckstrin and Sec7 domain containing 3): Z-score 3.81
- Or10ak16 (olfactory receptor family 10 subfamily AK member 16): Z-score 3.81
- Wdr7 (WD repeat domain 7): Z-score 3.84
- Mcm9 (minichromosome maintenance 9 homologous recombination repair factor): Z-score 3.87
- Tra2b (transformer 2 beta): Z-score 3.87
- Ndufa13 (NADH:ubiquinone oxidoreductase subunit A13): Z-score 3.89
- H2-T3 (histocompatibility 2, T region locus 3): Z-score 4.02
- Men1 (multiple endocrine neoplasia 1): Z-score 4.02
- Mrpl47 (mitochondrial ribosomal protein L47): Z-score 4.05
- Casp3 (caspase 3): Z-score 4.1
- Eml1 (echinoderm microtubule associated protein like 1): Z-score 4.13
- Pi4kb (phosphatidylinositol 4-kinase beta): Z-score 4.15
- Acy1 (aminoacylase 1): Z-score 4.2
- Gps1 (G protein pathway suppressor 1): Z-score 4.22
- Keap1 (kelch-like ECH-associated protein 1): Z-score 4.27
- Tapbp (TAP binding protein): Z-score 4.32
- Coa6 (cytochrome c oxidase assembly factor 6): Z-score 4.48
- Cenpp (centromere protein P): Z-score 4.5
- Slc7a6 (solute carrier family 7 (cationic amino acid transporter, y+ system), member 6): Z-score 4.61
- Swi5 (SWI5 recombination repair homolog (yeast)): Z-score 4.76
- Whrn (whirlin): Z-score 4.8
- Or1j15 (olfactory receptor family 1 subfamily J member 15): Z-score 4.99
- Ctso (cathepsin O): Z-score 5.01
- B2m (beta-2 microglobulin): Z-score 5.13
- Usp5 (ubiquitin specific peptidase 5 (isopeptidase T)): Z-score 5.16
- Tcf23 (transcription factor 23): Z-score 5.17
- Zfyve21 (zinc finger, FYVE domain containing 21): Z-score 5.21
- Myf6 (myogenic factor 6): Z-score 5.29
- H2-K1 (histocompatibility 2, K1, K region): Z-score 6.09
- Tap2 (transporter 2, ATP-binding cassette, sub-family B (MDR/TAP)): Z-score 6.42
- Tap1 (transporter 1, ATP-binding cassette, sub-family B (MDR/TAP)): Z-score 7.42
- Jak2 (Janus kinase 2): Z-score 14.7
- Stat1 (signal transducer and activator of transcription 1): Z-score 15.5
- Ifngr2 (interferon gamma receptor 2): Z-score 18
- Ifngr1 (interferon gamma receptor 1): Z-score 21
- Jak1 (Janus kinase 1): Z-score 21.2

Screen: Increased or decreased cancer cell sensitivity to activated cytotoxic T lymphocytes in B16-MO4, cytotoxic T lymphocytes (CTLs)
Genes with a positive z-score confer resistance to cytotoxic T lymphocytes upon KO. Genes with a negative score confer sensitivity to cytotoxic T lymphocytes upon KO.
Cells: B16-MO4 (Melanoma Cell Line)
Setup: T cell exposure, 13 Days, cytotoxic T lymphocytes (CTLs)
Phenotype: cell proliferation
